Organism: Homo sapiens
Source: Enrichr library L1000 Kinase and GPCR Perturbations
Set type: genes differentially expressed after knockdown, knockout, mutation or overexpression of the named gene
Resource: https://clue.io/

Up-regulated or higher (300):
FARS2, ASPH, HAND2, OR1F2P, HR44, THBS4, LINC01558, SPPL2B, FOLR3, RRP9, HTN3, SERPINA5, TAAR2, CST2, EXOC5, TRIM3, SOX18, ZNF639, LLPH, ZNF770, HOXD9, FOXC2, UFM1, EPN1, PRUNE2,
OR7C1, PRO2964, NCBP1, SCRT1, MTMR10, FAM163A, SEC14L3, LOC100093698, LOC100130331, E2F4, NFYA, MYT1, ODF1, CD6, DLG4, AGPAT4, SLC25A30, ZNF571, SACK1E, TBL1Y, CRX, SPAM1, DNAJC8, CDK5R2, BTG4,
STRN4, NR1D2, MTNAP1, CRYBA4, PGK2, ETV3, LRP3, PITPNM3, EFCAB6, ULK4, NOCT, MYH3, TJP1, SLITRK3, CHRNA10, SLC9A2, RGS6, RASGRP2, JHY, SGTA, PTPRR, MLL4, OR2F1, NFS1, ZNF335,
TBX1, LY9, H2BC11, H2BC17, FKBP1A, BAZ1B, EXTL1, CEACAM21, DOCK3, ILF3, ZNF41, DRC3, SRD5A1, FAM182B, CSNK1G1, LCT, CDV3, PRY, NUFIP1, FOXD3, ID2, RCBTB1, WSCD1, CDH16, ADAM18,
DOC2A, TNPO2, CYB561, KLHL20, PCDHB6, DENND2A, RBMXL2, SCN11A, WSCD2, MAP2K5, TNP1, WBP4, C5AR2, CCDC33, SLC22A17, FGF5, EPHA5, TACR1, GH2, GRIP1, CYP11B1, LILRA5, ISG20L2, SARDH, CIZ1,
H3-4, BDKRB1, IL1RAPL2, ZNF460, MIR622, STK4, FZD9, MFN2, CC2D1A, APC2, PYGO1, PCDHA5, HLA-DRB6, RPL7, ZNF343, ARHGAP22, SLC25A24, CERNA1, SLC5A4, PGCKA1, NLGN3, QTMAN, PKD2L2, SYCE1L, PIP4K2B,
TMCO6, PRKG1, B4GALT1, SIKE1, PCYT1B, HES2, ALDH1L1, NPAS1, STIM1, NOL10, ZBP1, XRCC6, COL19A1, PDC, NPBWR2, PJA2, VWA8, FSCN2, TMEM238L, BHLHE40, MMP27, FSHB, TEX13A, NPHP4, TNP2,
KCNA1, ZDHHC17, FOXL1, CRACDL, TICAM1, KCTD5, KCNG2, BLZF1, HERC2, KIAA1654, PCDHGA11, PPP3R1, NCAM1, VPS37B, STAG3L4, SUV39H2, RNF17, OR7E19P, SYN3, GPR162, TIMM44, MRPS18C, GAS8-AS1, TAPT1, NR6A1,
PCDHA6, FGF23, HERC4, MC3R, GPR25, TRBC2, STK38L, ZNF480, SMIM2, SENP5, SLC2A4, SNTB2, MYO7B, TIAM2, WIF1, PLA2R1, TRAP1, IL12B, PPP4R2, MUC6, RSPH14, THOC5, HABP4, PHF24, NRIP2,
CTNNA1, SOCS7, KCNG1, CFAP410, MSI1, HLA-DPA1, SDHAP1, CDK11A, CABP2, SIX6, KLF17P1, BNIP1, LBX1, UCN, EDA, NRBP1, NEUROG3, RGS19, GPATCH4, H4C7, LCOR, CFAP46, CIC, STRN, GDNF,
BMP7, RAD51B, PCDHA3, H2AC15, ITGB1, P2RY2, BFSP2, NCOR2, VENTXP1, CEBPA, ZBTB6, LPO, ZNF549, GSK3A, SAYSD1, DLX2, SMAD4, ELAVL3, PGGT1B, PAX4, CT62, GPD2, BRF1, CDADC1, PCDHA2,
MMP8, ST3GAL1, ASIC3, PBRM1, NRG1, LCP2, TMEFF1, CCNK, DHX34, FLJ20712, OPN1SW, PCDHB11, HTN1, ADGB, MTMR8, R3HCC1L, TPD52, THRB, MLLT1, RPS2P45, GK2, CYP2W1, DNAI1, FAM135A, ARHGAP28

Down-regulated or lower (300):
BRCA1, CSNK2B, CYRIB, CLPS, SWAP70, TPSG1, PSG1, RHCE, RPLP0, ECT2, SH3BP4, C5orf15, GBP2, SCO2, APOOL, PTCD1, UNC45A, EPB41L4B, TGDS, UMPS, SCNN1G, IL22, PBK, IDE, SNX19,
OBP2A, PSMB2, FAM193B, MAP3K12, PHTF2, RRN3P1, CORIN, MTHFS, NDUFB6, EXO1, STARD8, ZIC4, KLHL27, E2F1, HDHD5, DONSON, THAP12, MON2, SP2, FHL3, TIMELESS, ADAM10, RDH8, MTIF2, CYP2B6,
ZFTA, CETP, PIDD1, ZNF419, CHAF1A, TSR3, PIWIL2, UROD, RPS14, DENND4C, ITGB3BP, USP16, DEFB126, ZNF767P, COL18A1, MACROD1, COMMD10, ERO1A, SPG21, TBC1D10B, HOXA3, BID, RRM2, SLC26A6, RPL32,
FLCN, AUP1, OAS3, TXNRD2, MAPKAPK2, TNFRSF8, CRADD, CACNA1B, GPX7, MTF2, CLN6, GRIP2, FGD2, FRMD8, KIF1B, ATF7IP, SPCS1, SLC18A1, PCLAF, PLK4, LSM2, ERAP1, NPPA, PCMT1, RAD54L2,
ERMP1, PKMYT1, OARD1, RTEL1, CTDSPL, EPB42, VPS33B, PSG7, MT1G, NSL1, PIK3C2G, PPT2, C6orf15, PLIN2, IL13, COPS7B, CCNC, PDK3, TFCP2, TAPBPL, HSD17B11, PNLIPRP1, PI4KB, PHC3, RNF31,
MRPL11, HMGXB3, NCAPH, FKBP14, VWA7, LNPEP, IL4, BCL9, PALB2, PKN2, ATP5PO, ZZEF1, RIOK3, GLDC, RFC5, CHAF1B, ZP2, FBXW7, PHLDB1, UPK3A, AFF1, DCAF8, ARHGEF10L, SLC9A6, PLEKHF2,
FBP2, LEPROT, TRIM14, TNFRSF21, HOXB3, PHF10, ASPM, CDT1, SLC13A4, NDUFA9, METTL5, POU6F1, CYP4F11, MTF1, HSD17B7, BRS3, WWOX, AMBRA1, PDK1, TSC1, EXT1, MAST2, KBTBD4, RPS3A, TFR2,
EPS15, ADH5, LDLR, PDGFB, HS3ST3A1, FSTL4, DTX2P1-UPK3BP1-PMS2P11, GABRD, CACNG5, FECH, MRPL9, DAPP1, KIR2DL2, FEN1, RBM4B, ASMTL-AS1, OSBPL2, BABAM1, NECTIN1, ATP8B2, ELP6, SYNE2, ZNF224, RPS6, CYP4A22,
PSMC2, ARR3, JRK, LPCAT3, ELF2, NIPSNAP1, ZNF24, ITSN1, MMP24, MT1X, CEBPB, ABI1, PIGQ, TM2D1, TENT4A, VAMP5, SAR1B, KRTAP5-9, YTHDC2, ASAH1, KDM8, CELF1, GEMIN6, UCP3, POLD1,
PHF20L1, NR2C1, EXOG, CACNG4, GLRX3, RFX7, BET1, IFIT3, TYW2, STK24, RPL19, PPM1B, SPHK2, PGS1, SEC61A2, CCDC86, GFUS, SEMA4G, RPL3, ELAC2, SEMA6C, NAB1, CEND1, POLG, TIMM9,
MAPK1IP1L, YARS2, PEX11A, TMEM63A, PAX3, GALNT1, TTC17, CD68, ITFG2, DIPK2B, TMEM74B, CRHR2, KCTD7, S100A5, GABPA, ESPL1, SUPT7L, FDPS, SPTLC3, VN1R1, NDC1, HIP1R, PDXDC1, FLJ11710, THOC7,
DOP1B, KIF25, SNRK, SLC5A5, LRRC42, HRH3, CCNT2, GTSE1, PSMB10, RAP2B, C8orf44, TRPM2, PTPN18, MTPAP, MPDU1, PCBP3, ARMC1, MRPS14, MTHFR, P4HTM, STAT3, RPSA, RBM4, TOMM70, MDM4

Set: GPR123 knockdown 96h A375
